Organism: Homo sapiens
Source: Enrichr library LINCS L1000 Chem Pert
Set type: genes differentially expressed after treatment with a drug or compound
Resource: https://clue.io/

Up-regulated or higher (65):
ADH5 AKAP8L APOE AQP1 ARHGAP33 ARHGAP35 ARID5B ATP1A1 ATXN10 AURKA BEX4 BSPRY C11orf71 C5 CCDC59 CCL25 CCND1 CD44 DDX3X DICER1 DNMT3L EN1 ENTREP3 EPOR ERG
FAM168B FBXL12 FMO2 FOXC2 FSTL3 GRIK1 H4C4 HEMK1 HOMER2 HSP90B1 HSPH1 IGHM ITGB4 LAP3 MAP2K2 MEIS3P1 MELK MNAT1 NBR1 NCR3 NOTCH1 NR0B1 NR0B2 NREP PHGDH
PHKB PKP3 PPP1CC PPP1R14B PRCP PRPSAP2 PTK2B SIRT3 SPACA9 TGM3 TJAP1 UBE2C UTP14A ZC3H7B ZNF586

Down-regulated or lower (32):
ACO2, APMAP, ASMT, ASS1, C6orf62, CCL5, CD8B, CDC14B, CEBPE, COMT, CPSF7, CRYBB1, DNASE1L1, DNPH1, DPF2, EGFR, EHMT1, ENPP1, EPS8L2, EYA2, HLA-DMA, HLA-DRA, KIF14, LINC00574, LINC01565,
LPGAT1, NMT1, NTRK2, POU2F2, PRL, SEC22B, TMEM230

Set: CPC009 A375 6H-BRD-K21773564-10.0
